VPS18
Homo sapiens, Harmonizome dataset LINCS L1000 CMAP CRISPR Knockout Consensus Signatures

vacuolar protein sorting 18 homolog (S. cerevisiae). Vesicle mediated protein sorting plays an important role in segregation of intracellular molecules into distinct organelles. Genetic studies in yeast have identified more than 40 vacuolar protein sorting (VPS) genes involved in vesicle transport to vacuoles. This gene encodes the human homolog of yeast class C Vps18 protein. The mammalian class C Vps proteins are predominantly associated with late endosomes/lysosomes, and like their yeast counterparts, may mediate vesicle trafficking steps in the endosome/lysosome pathway. [provided by RefSeq, Jul 2008] (NCBI Entrez Gene Database, 57617)

Link: https://ncbi.nlm.nih.gov/gene/57617
Set type: gene perturbation
Association: gene-gene associations by differential expression of gene A following perturbation of gene B
Measurement: gene expression by L1000 assay

Increased expression (250):
ADIRF, CXCL13, NEAT1, HMOX1, HOXC6, CLU, GPNMB, IFI27, HSPB8, H2BC5, KRT19, MAFB, WASL, PLAAT3, CCNG2, BIK, H1-2, BTG1, CLEC3B, AKR1C2, ABCG1, NNMT, MIR22HG, AHR, XIC,
PERP, DUSP5, TOX3, EZR, PHACTR2, CITED2, EFHD1, HSPA1A, SLC38A1, IGF2BP3, GPRC5A, LIMCH1, CYP26B1, SERPING1, POLG2, H2AC6, CTSA, RAB9A, H2BC12, TMEM176B, PALLD, MAP7, SOX4, LY6E, CHP1,
CP, RAMP1, CXCL14, TIMP3, ISG15, AKR1C1, HOXC10, PUDP, SNX11, MAF, LAMA5, GPR137B, GUSBP3, SLC31A2, GADD45A, KRT17, CTSD, RIN2, PLK2, TOB1, EIF2S3, MGLL, GNA11, ZMAT3, CRYAB,
SDC2, OPN3, WSB1, RND3, GLUL, NFKBIE, ASPA, ADM, HSPB1, H2BC9, PCDH17, SGK1, AKAP8L, AMIGO2, FGB, NBPF10, LMNA, PLXNB2, LPCAT1, SQSTM1, TPST2, CDKN1A, ATP6V1C1, DKFZP586I1420, COMP,
GEM, CHGB, SMAD7, EVA1B, IER5, RRAGC, OSBPL3, VDAC1, IGF2R, DDX3X, TENT5A, SLC30A1, TBC1D8, GPX3, SIK1, PDLIM1, KLHL24, DYNLL1, AMOTL2, MITF, BCL3, SCAF11, RFTN1, AKAP9, FTH1,
GULP1, SNAI2, HSD17B2, TAX1BP3, CTSL, GSN, MCOLN1, MUC5B, CBX6, MMP19, ANXA4, ACTN4, FN1, TSC22D2, C1S, CD9, ZBTB35, PTPN13, ITGB4, IFI6, SAT1, ASS1, OSR2, BRD4, BRD2,
SDC4, SEPHS2, ZNF91, SLC2A6, MBL2, OFD1, TMEM70, NPC1, PTGDS, CXCL10, HIC2, KLF5, JUP, AOPEP, SOWAHC, KRT23, SBF1, ZKSCAN1, S100A2, CHIC2, CAMK2N1, PDCD6, KRT7, LITAF, DAAM2,
UPP1, SPATA20, S100P, CSTB, BASP1, DST, ADGRG2, MID1, CCNA2, DDA1, BSG, SKIC2, UBA1, CEL, ARHGAP29, PRKCZ, PLPP1, PLPPR4, RETREG2, CYB5R3, C2, NPIPB3, GLRX, DUSP10, KIAA0930,
TFRC, EMP1, RNF6, CTSH, RIDA, USP9X, NOTCH1, PPP1R3C, PLPP3, SST, NFAT5, KLF4, ADCY9, FGL1, DUSP7, AHNAK2, TNS3, VCAM1, HSPH1, FOXD1, ECM1, RAB40B, RABAC1, MVP, ZCCHC2,
DAB2, MNT, DSTN, NPY1R, SPINK1, TGM2, DAPK1, CXCL9, DKK1, KMT5B, TCIM, GLA, FKBP1B, AQP3, CCND1, PXDC1, H2AC8, UPK1B, MMD, ZNF586, RALA, SPON2, ABHD2, CD163, SWAP70

Decreased expression (249):
RPS4Y1, GAPDH, LTF, CASP10, FABP7, DPYSL3, OLFM4, ARID4A, PUF60, PDE4B, PAK1, EIF1AY, LCN2, PRKCA, CD200, IFRD2, DLK1, LGR5, TCEAL2, CKAP4, COL9A2, SORL1, TMEM255A, SPARC, DUOX2,
KDM5D, NID1, GPD1L, GREB1, SRPX, PADI2, CSGALNACT1, TNIK, ATP10B, LGALS13, HMGB2, CLDN8, DIRAS3, NOVA1, BIRC5, NES, SFRP1, SELL, TRMT5, GYPC, NIBAN1, SYNM, ADI1, ACP3, SV2A,
MBOAT2, F3, JCHAIN, KIF20A, ANXA3, GPC3, PTPRZ1, THYN1, DYRK4, SOX11, TAL1, CD48, CEACAM8, FCGBP, SCG5, RCAN1, LRIG1, HMBS, MDK, PLP1, PLEKHB1, OXTR, ANO10, H1-0, KRCC1,
FAM171A1, PLN, PDZK1IP1, ABHD10, TARBP1, SVIL, HAUS4, AMPD1, AZGP1, ALCAM, VLDLR, LTA4H, RLN1, CEP15, S100A12, HNRNPH1, GYG1, PSIP1, IL27RA, KIF5C, NCAM1, WWTR1, DHCR24, DHCR7, CHEK1,
HYOU1, PRKD1, BMP7, SERBP1, FCN1, CDH2, TADA2A, SLC4A4, IFI16, CAMP, CADPS2, COQ2, CXCL12, LEF1, GPC4, FOXM1, ELANE, MYH10, HMGN2, H1-10, CLNS1A, P3H2, DHTKD1, ASF1B, TIMP4,
AURKB, SALL2, FXYD6, PER3, RNASE2, S100A7, CHI3L1, SKA1, GOLM1, NPTX2, RNF144A, MYBL2, SET, PRUNE2, NCAPD3, HSDL2, ORC1, NEK2, RTN1, MPO, NUSAP1, SRPRA, NUCKS1, LST1, KIF18B,
CLCA1, PLAT, WLS, SIDT1, GRIA2, CFI, SRGN, TMEM38B, THNSL2, AKT3, PSAT1, SLC22A4, DCXR, GLB1L2, IARS1, STON1, ADD3, RNF43, TCN1, DLGAP5, MS4A3, DNTT, CETN2, DEFA6, GIMAP6,
SOX10, PCSK1N, HAS2, GNG7, PMP2, SLC47A1, PRR7, MAMLD1, SEC13, SLC35A5, IMPDH2, FAM111A, MNDA, MLH1, SHCBP1, SUB1, FHL1, DEFA5, EIF4EBP1, DCHS1, HBD, HMMR, ACAT2, KIF15, FZD6,
PRC1, NANS, ATP1A2, CCKBR, KIF4A, LMNB1, KDM1A, RPS17, G3BP1, NEBL, FEZ1, SNCA, ATP5F1A, FMO5, ATRAID, FTO, LRP4, PARK7, BCAT1, CMPK1, PRG2, ST3GAL6, TCEA1, TEAD4, HBB,
SULT1B1, TYRP1, MIA3, LRRN3, ACAD8, H2AX, RAB27A, CNOT8, OGFOD3, HLA-F-AS1, PPIB, ANP32E, NR3C2, RRM1, CDCA3, MCTP1, PHB2, GSAP, DDX11, ATAD2, SOX17, CHIT1, ODAM, GABRP
